# CREB1 (DataSet_01_04)

Organism: Homo sapiens
Source: KnockTF
Method: differential expression after knockdown or knockout of a transcription factor or cofactor; direction is not given

Most changed genes, in the source's order (499):
CRYBG1, CCR7, MS4A3, NKX2-3, EGR2, IL4R, VEPH1, AIM2, SIX6, ANKRD36B, SFTA3, MINAR1, SEPTIN3, TRPV4, CCR8, GCGR, DMKN, PHLDA1, CCRL2, STEAP2, LRRC31, FETUB, RPL3L, CD44, XIRP1,
CD3G, TMED6, IFNG, CDH12, INSM1, HSPB2, TRIM47, KIF21B, PLCZ1, CGREF1, PDGFA, FAM110C, MT1M, EYS, ALPK2, EPHB6, SST, LRRC18, CLIP2, DDX43, EMX1, SERPINI1, MS4A4A, SERPIND1, GJB2,
POU1F1, HECW2, NGFR, NOG, RBPMS2, SERPINE1, ATP9A, BMX, TNFSF11, C3orf62, ALOX15, TECRL, FAM107A, S1PR3, LRRC4B, EMX2, HSPA2, MTTP, HPD, EGR1, GPX8, OLFML1, NAGS, VSTM1, PLEKHA4,
PSMB9, FAM3B, KLRC3, TEKT2, FCGR3B, IFNK, P3H4, ZNF662, SPRY4, TAAR3P, SYP, IL32, USP18, NPBWR2, HSPB9, YPEL4, SCN9A, STPG4, ACTL9, COL15A1, SAMD4A, EYA2, PCK1, B3GAT1, COL1A2,
SAXO2, ACOT12, CFAP299, RAB17, LCN1, CACNG1, NKG7, DYNLT3, NPY1R, GLRA1, ZC3H12C, CDC14C, SP6, OR10J1, STYXL2, TMEM158, PCDH19, PRSS2, KIAA0319, SLC25A31, HS3ST6, EVC2, SLC22A2, SYT14, CRTAM,
PON3, GIMAP7, ASB11, RHOB, NUDT9P1, GSDME, CD3D, TFEC, ACRBP, PRDM9, RAB40AL, DCHS2, CDH20, EPSTI1, KLHL11, TLL1, IGFBP4, BTBD18, INSYN2A, MEGF6, ENO2, TDRD6, MME, OR2L13, PCDHGB7,
FSCB, CYP1A1, RCAN2, SUSD4, LRRN1, DEFA4, SBSN, TXLNB, ANTXR2, ARC, EGR3, GPR19, SLC13A4, IMPG1, EBF1, WDR54, KRT31, PBX3, CNN3, OR1F2P, S100A7, CDKN1A, NCF2, FSTL5, FOSL1,
CDRT15L2, SGIP1, CCN2, CALR3, HSD3B1, SLC17A8, CT62, KRT84, NKX6-1, MYBPH, FCN2, ZNRF3, RASEF, ASB9, ANKRD34C, HEMGN, PLA2G2E, CCDC122, RNF183, TBX20, CRCT1, CD69, CLDN8, XKR4, KIAA0040,
CLEC1B, KCTD11, ZNF575, TRDN, MS4A14, GPR35, CILP, EVI2B, FER1L5, FAM24A, CBX8, KCNA5, KCNH1, LGALS3BP, SCNN1D, DYNLRB2, CD1C, PSORS1C3, ESX1, SFRP5, ZG16B, COMP, C11orf96, NKX2-5, C1QA,
MMP21, INS, COXFA4L3, GARIN2, PKDREJ, TREML2, FBLN7, LAMC2, PLEKHA6, TNFRSF9, ZNF90, USH2A, MPO, OR6A2, SMOX, NOX3, ANKRD30A, CFAP44, ESRRB, MMP10, C19orf18, KIF20B, RANBP3L, TBX22, IL21R,
INPP1, NDRG1, ZNF750, GKN2, ARHGEF4, INHBE, NDST3, PRDM12, LOC284661, ASS1, SLC16A4, USHBP1, LOC652276, TMEM130, THBS4, FCRLB, DSCAM, PDE6H, CCK, MN1, NTF3, ZSWIM2, DGKI, MAS1L, NBPF4,
KLRC4, FBXO43, FAT1, SNORD114-3, CLEC5A, CXCL13, ARL14, CELA2B, MC3R, KANK3, GKN1, CDHR1, GABARAPL3, IL6, SECTM1, GBA1LP, AANAT, C3AR1, GRAP2, COL19A1, TMEM51, SLITRK1, HEY1, SHISA7, C5AR1,
PGR, PKDCC, PLXNC1, OIT3, RHOU, HSF2BP, DBIL5P, SPMAP1, GNG13, OLFML2B, ZFP41, TAC1, STEAP4, LPAR5, IFI16, CAVIN1, GPNMB, ACOT6, DIRC3, GRK7, BANF2, PTPRR, TMEM88, TRH, NCKAP5,
CXCL14, CORIN, ITGA5, PRR19, GUCY2C, GLIS1, SOX14, NMBR, CEMP1, ELMO1, MEST, OSMR, HCK, H1-9P, TMEM150B, LDHAL6B, GLTPD2, ITGA4, TPM4, DTHD1, NMUR1, SH2D1A, COLEC10, GNAL, RASGRP1,
P3H3, FCN3, CIMIP1, HPCAL4, C2CD4B, CXCR5, TTC16, BACH2, LILRB1, SLC26A4, SERPINB9, ZNF630, SNORA17B, LCAT, PRR15, CXCL1, PITX3, IER3, CLRN3, APOBEC1, CHN1, PYGM, CASP8, GRIK4, SLC2A4,
CST9, H1-5, KBTBD11, ABCG2, ARID5B, LOXL2, SPATS2L, ANKRD12, IRGM, TXK, ABCD2, PLCH2, AQP10, MDH1B, ZNF92, CES5A, LYPD5, APOL3, SPINK6, SHISA6, BCL6, CFP, LINC01551, PLEC, CRYGN,
IL17A, TMEM196, NUAK1, RSPO3, MPZL3, ADCY4, FN1, LOC145837, LHX8, PPP1R10, CCR6, KCNK12, RGS1, DKFZp434J0226, FAM170A, DOP1B, KRT76, IL9, HOXA1, PLA2G2F, KCTD16, ARL5C, HAO1, QPCT, GPBAR1,
CYP4F3, FCAMR, ADAMTS9, CSH1, SCG5, PAEP, TGM1, NDRG4, LINC02381, BPESC1, HS3ST2, ZNF271P, ANO1, TM4SF20, APOA5, UGT2B4, TMEM95, PURB, CNMD, GDF2, SNCB, TXNDC2, CPA6, CNRIP1, PSAT1,
HCG11, CDK18, FOS, SERPINA10, FLJ13224, MUC12, B3GALT2, CCDC141, PCDHGC5, PIGM, HHIPL1, TIGAR, TAAR1, PPFIA4, FCGR2B, CLDN20, LORICRIN, ASB15, MYL3, SMARCA1, MEIS3, P2RY13, UGT2B17, TEK, AEBP1,
CIMIP6, GABRB1, DPY19L2P3, TMEM45A, FEZ1, P2RY14, FSD1, MIR146A, ADH1C, C4orf17, DNAH8, GNRHR2, CCR3, AMOTL2, IGFBPL1, RGS18, NSG2, ABCB11, KPNA5, SLURP1, DUSP4, RAB40A, ZNF543, DNAAF8
